# Posaconazole_MIA PaCa-2

Organism: Homo sapiens
Source: Harmonizome dataset Tahoe Therapeutics Tahoe 100M Perturbation Atlas
Set type: drug perturbation
Association: gene-drug perturbation associations by differential expression of gene following drug perturbation
Measurement: gene expression by RNA-seq

Posaconazole perturbation in MIA PaCa-2 cell line (Tahoe Therapeutics)

Increased expression (100):
DST, ERRFI1, SCD, GPRC5A, CAPRIN2, RERE, ENO1, ANKRD11, GARS1, PGK1, OGT, FLNB, FMNL2, WARS1, HSPA9, HSP90AB1, EEF2, ESYT2, SLC38A2, FNIP1, ENO2, EZR, OGA, HIVEP3, RPS12,
SPAG9, BNIP3L, DLG1, NPM1, LDHA, PCBP2, GBE1, USP9X, TMSB10, NDRG1, SQSTM1, XPO1, YEATS2, MLLT10, ZNF292, PRELID2, DYNC1H1, TXNIP, TSC22D1, RPL23, SMG1, PIAS2, RPS3, MKI67, HNRNPA2B1,
RPS19, KMT2C, TANC2, AFF4, ZMYND8, LGALS3, RAD51B, TOP2A, TOP1, RAB6A, PHF21A, ANK2, ARRDC3, GIGYF2, CSNK1A1, HSPA8, SREBF2, PHC3, DOCK11, IGF1R, CDK19, CD46, SPATS2L, SRPK2, TRIP12,
MBNL2, MYO10, NCOR1, APP, SRRM2, ERBIN, ANKRD36, CENPF, UBE2E3, ZMYM2, EFNA5, UBR5, WSB1, SMURF1, MTHFD2, RTTN, DDIT4, CCNL1, NBAS, PTP4A2, TTC28, WNK1, P4HA1, CEP170, PSD3

Decreased expression (100):
GAPDH TM4SF1 VIM TP63 MT2A TPT1 ACTG1 TXNRD1 TMSB4X SMURF2 CD44 HSPA5 SEMA3A WWTR1 TFPI RPL36A HLA-B MT1X NFAT5 RPS24 SRGN POTEF NEK10 RPS6 ZFP36L1
CFAP299 PYGL ANTXR2 SERPINE1 VDAC1 SP100 SEMA3C SERPINB9 ASAP1 RPL28 ASH1L RIGI SERPINB1 EMP1 ETS1 ABTB2 PLSCR1 GNB1 RPL38 AHNAK CAPN2 RASA2 MYL12A RPS15 RPS23
ARHGAP29 RABGEF1 PDE10A ATP2B4 CMIP ZDHHC14 ASAP2 FERMT1 S100A10 BICD1 SRGAP1 TGM2 IFIH1 MTHFD2L OSMR COTL1 PTMA RGS4 SAMD4A MT1E EIF3A NFE2L2 PRDX1 RPL7A RPL32
SDC4 RPS16 RPS29 ERCC1 SIPA1L3 SLCO1B3-SLCO1B7 KHDRBS1 PATJ PMP22 LOC112694756 PNRC1 RPS28 ZBTB38 ECE1 NT5E RGS5 SDCCAG8 CCNI S100A6 MB21D2 TTC17 KMT2A RPLP0 ZBTB20 HMGB1
